Organism: Homo sapiens
Source: Harmonizome dataset LINCS L1000 CMAP Chemical Perturbation Consensus Signatures
Set type: small molecule perturbation
Association: gene-small molecule associations by differential expression of gene following small molecule perturbation
Measurement: gene expression by L1000 assay

Increased expression (242):
CBR1, HSP90B2P, ITGB5, STK25, STX1A, NDUFA3, COPS8, ETS2, NDUFA10, CRLF1, SPTBN2, CHMP2A, NUP62, RAE1, TALDO1, PPP1R7, C2CD2L, UCHL1, ARHGEF5, DDN, TUBA4A, RAD9A, TFAP2A, OSER1, ELOB,
HDLBP, DDIT4, RPL29, SPTLC2, NOS1AP, RUVBL2, TOP6BL, ICAM3, EI24, PRKD2, BDH1, ITGB3, SAMD9, HSD17B12, FMR1, FARP2, PASK, DBNDD1, COL17A1, TSC22D3, GORASP2, FKBP1B, RIPK2, DUSP8, VRK3,
SNRPD2, LAMTOR2, INF2, MVD, LTA4H, DCUN1D2, IL22RA1, BLCAP, CTNNBIP1, POLR2L, RPL18, SLC35H1, SP110, TMEM140, NELFCD, GSTP1, MEX3D, UBE2V1, POLR2J, SCN3B, ZFTRAF1, LRRC42, GUK1, PMM1, PDE4DIP,
HSPA1A, CCL20, CTAGE9, ATG4B, STK16, FGD6, ANKZF1, LPAR3, COMMD9, FEV, RNF185, CTNNBL1, EDA, NFIL3, SYN1, ZNF473, NDUFV1, RTF2, ZFP36L2, CLDN3, TMEM242, PRKCZ, AOC1, RPL35A, RPS20,
HTATIP2, TSEN34, NT5E, CD70, TMBIM1, LRRC8E, ELK1, MDH2, CAPN10, CDK2AP2, CAMKV, EIF4E2, PSMD1, PHYHIP, PLXNA2, PHB1, ATP5MC1, RPL28, FLT4, PPP1CA, DDX27, PRDX1, MCF2L, ZNHIT1, TXNIP,
SIAH2, C8orf44, SLC3A2, RPS19, ADCY9, SPARC, SFRP4, FUZ, PLXNA3, KLHL21, AREG, SLC6A15, HPSE, SLC9D1, ZMIZ2, LAMP5, TMEM258, UNC93B1, PRPF31, ERG28, ATP5MG, MEF2C, COMP, CYTH3, RPL32,
SLC17A7, FTL, SERF2, THAP3, ARPC1A, MAFB, THAP4, ISOC2, GSTM2, MEF2D, DUSP4, HINFP, GTF3C3, RPS27, ARPC2, RER1, P4HA2, COG4, ST14, RASSF7, ZFYVE21, LIG1, RPL19, BACH2, BSN,
B3GNT2, GIGYF2, ZNF133, PAFAH1B3, GSTM3, RUNDC3A, PDIA4, RPS27A, TINAGL1, DEFB1, NDUFB8, CLEC2B, HPCAL4, MAP6D1, NR1I2, RAB17, DEF8, DCX, RPS11, UQCRH, SOX4, IRF8, LONRF3, IMPA2, DTYMK,
BRPF1, NTAN1, RAB40B, MSX1, DNAJC6, DNAJA4, RUFY2, PELO, RNF25, DGAT1, NFKBIA, CYP27A1, EDEM2, ASPN, RIMBP2, TFPT, OR2S2, PIGT, SELENOW, ADAMTS5, LMCD1, ZNF250, SACK1E, MARK4, ZBTB7B,
SQLE, DYRK3, RPS21, GNB1, AHCY, COL10A1, SNED1, EIF3F, LILRA3, CAMK2A, PCDHGA9, NQO1, SEPTIN11, CACNG3, PNP, RPS14P3, BCL11A

Decreased expression (273):
CDC7, GLOD4, KCTD3, SEZ6L, F8, KCNK3, ASTN1, HAS2, CBLIF, PHACTR2, ADGRL1, KAT2B, DENND1B, RASSF2, FGF4, STEAP1B, CYP2U1, TMEM131L, GOSR1, TAF1B, C1RL, TTC19, PAFAH1B1, ZMYM4, ITGB1,
SBSPON, TMEM147-AS1, GDF3, SACS, HS3ST3B1, NHLRC2, A4GNT, EMILIN2, PDSS2, SLITRK3, WWOX, HS2ST1, SLC9A2, MAGEC3, CILK1, NLGN1, ACTR8, ZNF573, CHST11, CPB1, FCN2, RAB8A, KISS1, WNT2B, MMP20,
FGF12, RBL1, APOBR, GRIA4, THNSL1, CMA1, PIWIL2, TUG1, GPR63, NEK1, CNTRL, BPNT1, PTPRZ1, TCP10L3, FPGT, NSUN6, P3H2, TACR1, MGST2, HMGN4, RS1, FUBP3, MAT2A, ADAM23, CST4,
F12, NANOG, UTF1, CAMK1G, ZNF257, PLA2G3, SMCHD1, DTNA, MSH4, NUP50, DDX17, COL9A2, TRPC4, SOCS3, NR5A2, ATP1A2, ASTN2, EOGT, PRR15L, GAST, GABRR1, TRMT44, EIF4E, KIF18B, TTC28,
CD4, NEFH, FAM169A, OPRPN, ATAD5, TRPC3, PROX1, FAM234B, NOVA1, CDC14B, DMXL2, NCBP3, P2RX6, DPPA4, ATP4B, MYH4, CCDC47, EXT1, GREM2, RARRES1, HSD17B3, RIMS2, DEPDC5, LDLRAD4, FGF20,
C22orf46P, LY6G5C, GEMIN4, GRIK1, ACAP1, APP, SCN9A, ATP4A, SLC8A1, CFAP68, SFPQ, GNAT3, APOBEC3B, AVPR2, TRMT1L, ERBIN, SLC4A7, ZNF180, NACC2, GBA1LP, CDH9, ZBTB20, XRCC2, CAMSAP2, KLHDC8A,
WIPF1, PPBPP2, C1QA, FYB1, OXSR1, CDON, GAA, PPP1CB, ITGA8, SEMA6A, KRT12, ROCK2, TMA16, HPS4, SUGP2, ZBTB24, KCNE2, ZNF287, YTHDC2, MAGIX, UPK2, LRP6, GGT1, APOOL, LIMS1,
SCN7A, LOC202181, ADGB, KCNJ3, SCN1A, CCDC198, DENND5B, VLDLR, LOXL2, UBP1, MAGI2, ESRRB, SRSF3, CCL23, NPRL3, TAX1BP3, DGCR8, FAM13B, CTDNEP1, MID1, TRA2B, OPA1, POLR1B, RAG2, SELPLG,
NCOR1, PBX1, MAK16, RBM28, HNRNPR, RHBDL1, ACHE, IFT27, LUZP2, METTL4, PDHA2, KIF16B, CEP192, MORF4L1, NCOA1, PNISR, MAN2B1, NR1H4, EN1, SMC5, PKNOX2, PLEKHB1, LCP1, CCDC88A, ZFP2,
ZZEF1, PIP, ZNF23, STXBP3, TLR6, EXOG, ST7L, FAM114A2, PDE8B, TRPM1, TCP10L, CD1B, FGF14, SLCO1B3, ADNP2, MYRIP, CNNM1, NAA40, MUC1, SOCS5, POU3F2, YLPM1, HSDL2, PPP4R1, ENTPD5,
FBXO4, POU3F4, KCNB2, OSBP2, AQR, PRPSAP1, LHX3, SPTLC3, SYCP2, EPHA7, AGBL3, DEK, KRT19, DUOX1, IGFBP6, LARP4B, TMEM80, HRH4, VPS35L, GPC5, ICE2, HERC3, FZD2

Set: BRD-K48035513
